Set: CPC006 NCIH596 6H-7b-cis-10.0
Species: Homo sapiens
Database: Enrichr library LINCS L1000 Chem Pert
Set type: genes differentially expressed after treatment with a drug or compound
Resource: https://clue.io/

Up-regulated or higher (70):
UBQLN2, UTP25, DDB2, TRPM3, CDK10, ANP32A, LDLRAP1, MAP2K2, HGD, BTBD3, NPAT, PTK2B, CDK1, ADA, LHCGR, ATG10, PPIG, PCMT1, LMX1B, HDGFL3, CEP76, DTNA, GABBR2, RERGL, HMBS,
HAX1, CAPG, APBA1, AAGAB, DNAJB4, BTNL2, AURKA, RASGRP2, CORIN, ECEL1, CEP68, HDC, HAVCR1, TADA3, CLCNKB, MTMR7, GYS1, TCERG1, TERF2IP, CTBP2, FUBP1, IL17RC, ABCA6, KCNN1, ABCA5,
FZR1, CLU, CCDC81, ALG12, APOE, ENDOU, AZGP1P1, NCR3, PTGES, EDNRB, ABR, NRG1, ENSA, MIA2, TLR4, KERA, XPNPEP2, KNL1, CCHCR1, AGO2

Down-regulated or lower (56):
- FDFT1 (farnesyl-diphosphate farnesyltransferase 1)
- BTD (biotinidase)
- DCAF8 (DDB1 and CUL4 associated factor 8)
- ASH1L (ASH1 like histone lysine methyltransferase)
- BCL2 (BCL2 apoptosis regulator)
- RPA1 (replication protein A1)
- BOLA1 (bolA family member 1)
- BBS7 (Bardet-Biedl syndrome 7)
- PSMG1 (proteasome assembly chaperone 1)
- EIF4EBP1 (eukaryotic translation initiation factor 4E binding protein 1)
- CDC14B (cell division cycle 14B)
- FBRS (fibrosin)
- ZNF862 (zinc finger protein 862)
- CDKN2D (cyclin dependent kinase inhibitor 2D)
- ASGR2 (asialoglycoprotein receptor 2)
- RREB1 (ras responsive element binding protein 1)
- ARHGAP28 (Rho GTPase activating protein 28)
- PTMA (prothymosin alpha)
- PLK1 (polo like kinase 1)
- AURKA (aurora kinase A)
- CEP85 (centrosomal protein 85)
- RAB27A (RAB27A, member RAS oncogene family)
- HLA-DRA (major histocompatibility complex, class II, DR alpha)
- MTERF3 (mitochondrial transcription termination factor 3)
- B4GALT7 (beta-1,4-galactosyltransferase 7)
- NUBP2 (NUBP iron-sulfur cluster assembly factor 2, cytosolic)
- GABRR2 (gamma-aminobutyric acid type A receptor subunit rho2)
- CILP (cartilage intermediate layer protein)
- CLPP (caseinolytic mitochondrial matrix peptidase proteolytic subunit)
- APOD (apolipoprotein D)
- PTPRK (protein tyrosine phosphatase receptor type K)
- AKT1 (AKT serine/threonine kinase 1)
- METTL4 (methyltransferase 4, N6-adenosine)
- CDKN1C (cyclin dependent kinase inhibitor 1C)
- ENPP1 (ectonucleotide pyrophosphatase/phosphodiesterase 1)
- BRCA2 (BRCA2 DNA repair associated)
- TANC2 (tetratricopeptide repeat, ankyrin repeat and coiled-coil containing 2)
- PKLR (pyruvate kinase L/R)
- APOC4 (apolipoprotein C4)
- RPAP1 (RNA polymerase II associated protein 1)
- GDI2 (GDP dissociation inhibitor 2)
- PPP1R14B (protein phosphatase 1 regulatory inhibitor subunit 14B)
- NRSN2 (neurensin 2)
- SYPL1 (synaptophysin like 1)
- TALDO1 (transaldolase 1)
- ASAP2 (ArfGAP with SH3 domain, ankyrin repeat and PH domain 2)
- MTCL1 (microtubule crosslinking factor 1)
- MKNK1 (MAPK interacting serine/threonine kinase 1)
- AP1S1 (adaptor related protein complex 1 subunit sigma 1)
- DCAF11 (DDB1 and CUL4 associated factor 11)
- RAC2 (Rac family small GTPase 2)
- REEP4 (receptor accessory protein 4)
- FEV (FEV transcription factor, ETS family member)
- CCL18 (C-C motif chemokine ligand 18)
- NPEPL1 (aminopeptidase like 1)
- LIMK2 (LIM domain kinase 2)
